Organism: Homo sapiens
Source: Harmonizome dataset LINCS L1000 CMAP Signatures of Differentially Expressed Genes for Small Molecules
Set type: small molecule perturbation
Association: gene-small molecule associations by differential expression of gene following small molecule perturbation
Measurement: gene expression by L1000 assay

Increased expression (20):
1060P11.3, CKS2, CSTA, DRC9, EFNB2, EMP1, GLRX, H1-2, KCNS3, MME, MNDA, MT1M, NNMT, SCD, SCPEP1, SFRP4, SLC4A4, SRSF7, TNFSF10, TPD52

Decreased expression (7):
- BAX (BCL2 associated X, apoptosis regulator)
- DDAH1 (dimethylarginine dimethylaminohydrolase 1)
- FHL1 (four and a half LIM domains 1)
- GPX3 (glutathione peroxidase 3)
- IGHM (immunoglobulin heavy constant mu)
- NFIB (nuclear factor I B)
- ZNF423 (zinc finger protein 423)

Gene set: BRD-A59174698_-666_MCF7_6.0_h_10.0_um
